# Imiquimod (hydrochloride)_SHP-77

Organism: Homo sapiens
Source: Harmonizome dataset Tahoe Therapeutics Tahoe 100M Perturbation Atlas
Set type: drug perturbation
Association: gene-drug perturbation associations by differential expression of gene following drug perturbation
Measurement: gene expression by RNA-seq

Imiquimod (hydrochloride) perturbation in SHP-77 cell line (Tahoe Therapeutics)

Increased expression (100):
SMOC1, SGIP1, GRIK1, RIT2, RPTOR, DOCK5, DHFR, RPL3, COL22A1, ESRRG, HDAC9, CACNA1D, PITPNM2, FGF14, CD24, SIK2, DNAH5, SASH1, UBE2QL1, ADARB2, SLCO3A1, MAN1C1, NAV2, AGMO, CNKSR3,
NR3C1, TOX, SPTB, ADGRL2, NUMA1, KCND2, SERGEF, PRKD1, ZBTB20, SLC35F4, UBAP2L, KCNJ6, SPOCK1, DACH1, RNASE12, STXBP5, BAALC, PTCHD4, IGFBP5, SERPINI1, ST18, PPARGC1A, VAV2, PELI2, LRFN2,
SCUBE1, SOBP, RPL4, PAPOLA, RPH3AL, KCNB2, BCL2, CELF4, SLC25A5, AHDC1, RALGAPA2, AP1S3, OXCT1, LIN7A, FHIT, SNCAIP, PAEP, SEC23B, SYT13, RAB30, RBM26, SIPA1L2, NELL1, KIAA1671, FOXO3,
EPAS1, ZNF142, NUP160, KCNMB3, AHRR, CACNA1A, RNF130, KLHL29, KDM6B, AP5M1, SAP130, FASN, KANTR, SEPTIN9, HIVEP2, ZNF780B, MCF2L, FKBP9, PCDHA6, DHRS3, CHST8, AGBL4, IGSF9B, TMC5, TAFA5

Decreased expression (100):
- HSP90AA1 (heat shock protein 90 alpha family class A member 1)
- PTMA (prothymosin alpha)
- TENM1 (teneurin transmembrane protein 1)
- ENO1 (enolase 1)
- GAPDH (glyceraldehyde-3-phosphate dehydrogenase)
- TOP2A (DNA topoisomerase II alpha)
- HSP90B1 (heat shock protein 90 beta family member 1)
- CALCA (calcitonin related polypeptide alpha)
- CENPF (centromere protein F)
- HNRNPA2B1 (heterogeneous nuclear ribonucleoprotein A2/B1)
- HSP90AB1 (heat shock protein 90 alpha family class B member 1)
- RPS3 (ribosomal protein S3)
- RPS8 (ribosomal protein S8)
- PABPC1 (poly(A) binding protein cytoplasmic 1)
- RPS21 (ribosomal protein S21)
- RPS27A (ribosomal protein S27a)
- MT2A (metallothionein 2A)
- NUCKS1 (nuclear casein kinase and cyclin dependent kinase substrate 1)
- EIF4A1 (eukaryotic translation initiation factor 4A1)
- NAP1L1 (nucleosome assembly protein 1 like 1)
- ACTG1 (actin gamma 1)
- RAD21 (RAD21 cohesin complex component)
- PEG10 (paternally expressed 10)
- RPLP1 (ribosomal protein lateral stalk subunit P1)
- PRKDC (protein kinase, DNA-activated, catalytic subunit)
- FTL (ferritin light chain)
- PDIA6 (protein disulfide isomerase family A member 6)
- ZNF292 (zinc finger protein 292)
- PKM (pyruvate kinase M1/2)
- TXNRD1 (thioredoxin reductase 1)
- CCDC88A (coiled-coil and HOOK domain protein 88A)
- SERBP1 (SERPINE1 mRNA binding protein 1)
- SMARCC1 (SWI/SNF related BAF chromatin remodeling complex subunit C1)
- PGK1 (phosphoglycerate kinase 1)
- RPL5 (ribosomal protein L5)
- HSPA5 (heat shock protein family A (Hsp70) member 5)
- TMSB10 (thymosin beta 10)
- STC1 (stanniocalcin 1)
- RPL23 (ribosomal protein L23)
- MATR3 (matrin 3)
- PLOD2 (procollagen-lysine,2-oxoglutarate 5-dioxygenase 2)
- RPL37A (ribosomal protein L37a)
- UBC (ubiquitin C)
- LOC112694756 (uncharaterized LOC112694756)
- P4HB (prolyl 4-hydroxylase subunit beta)
- PCBP2 (poly(rC) binding protein 2)
- DNAJC5 (DnaJ heat shock protein family (Hsp40) member C5)
- SET (SET nuclear proto-oncogene)
- HSPD1 (heat shock protein family D (Hsp60) member 1)
- SEPTIN7 (septin 7)
- ASH1L (ASH1 like histone lysine methyltransferase)
- VGF (VGF nerve growth factor inducible)
- ERO1A (endoplasmic reticulum oxidoreductase 1 alpha)
- RPS25 (ribosomal protein S25)
- FUS (FUS DNA/RNA binding protein)
- CTNNA1 (catenin alpha 1)
- RPS6 (ribosomal protein S6)
- EEF2 (eukaryotic translation elongation factor 2)
- CALR (calreticulin)
- RPL8 (ribosomal protein L8)
- HNRNPU (heterogeneous nuclear ribonucleoprotein U)
- MAP1B (microtubule associated protein 1B)
- IFI6 (interferon alpha inducible protein 6)
- RPL26 (ribosomal protein L26)
- KHDRBS1 (KH RNA binding domain containing, signal transduction associated 1)
- INHBA (inhibin subunit beta A)
- MDGA2 (MAM domain containing glycosylphosphatidylinositol anchor 2)
- SMC4 (structural maintenance of chromosomes 4)
- CANX (calnexin)
- ARL6IP1 (ARL6 interacting reticulophagy regulator 1)
- WDR45B (WD repeat domain 45B)
- HMGB2 (high mobility group box 2)
- KDM3A (lysine demethylase 3A)
- KTN1 (kinectin 1)
- RPS16 (ribosomal protein S16)
- PSMA7 (proteasome 20S subunit alpha 7)
- STAT1 (signal transducer and activator of transcription 1)
- RPS12 (ribosomal protein S12)
- WSB1 (WD repeat and SOCS box containing 1)
- RPL35 (ribosomal protein L35)
- MED13L (mediator complex subunit 13L)
- SMC1A (structural maintenance of chromosomes 1A)
- CALM2 (calmodulin 2)
- ARB2A (ARB2 cotranscriptional regulator A)
- SF3B2 (splicing factor 3b subunit 2)
- CHCHD2 (coiled-coil-helix-coiled-coil-helix domain containing 2)
- RTN4 (reticulon 4)
- RPL38 (ribosomal protein L38)
- PDIA3 (protein disulfide isomerase family A member 3)
- PARD3 (par-3 family cell polarity regulator)
- TAX1BP1 (Tax1 binding protein 1)
- NDRG1 (N-myc downstream regulated 1)
- RPL19 (ribosomal protein L19)
- POTEF (POTE ankyrin domain family member F)
- SNAP25 (synaptosome associated protein 25)
- CA8 (carbonic anhydrase 8 (inactive))
- LDHA (lactate dehydrogenase A)
- G2E3 (G2/M-phase specific E3 ubiquitin protein ligase)
- TRA2A (transformer 2 alpha homolog)
- TAF1D (TATA-box binding protein associated factor, RNA polymerase I subunit D)
